Gene set: CPC019 A549 24H-BRD-K26849279-10.0
Species: Homo sapiens
Database: Enrichr library LINCS L1000 Chem Pert
Set type: genes differentially expressed after treatment with a drug or compound
Resource: https://clue.io/

Up-regulated or higher (67):
CD4, CRCT1, ARAP2, TATDN2, PGM1, FUBP1, CASP10, MAP4K5, MRM1, ABR, NSUN6, APPBP2, NR3C1, ITFG2, ATP2B1, COPS7B, NOS3, ABI2, ACKR4, GCLC, DSP, ETAA1, DBP, ARHGAP11A, ASMT,
APOC1, ADAM22, FOXF1, COPS8, NOSIP, FSHB, ESYT1, B3GNT1, FGFR4, LMX1B, DEFB1, YME1L1, ELK4, CLCNKB, SMC3, PID1, CACNB2, HRH3, BHLHE40, DIDO1, MTCL1, POLB, HNRNPDL, NPC1, FOXI1,
POLD4, CHD3, INPP4A, H2BC8, GAR1, COPZ2, FAM184A, BACE2, GINS2, SPAG7, PWP1, ANK1, FAM149B1, CORT, MEST, ACAA2, CXCR4

Down-regulated or lower (35):
ABCD3, AGGF1, ALMS1, ANGPT2, AP2B1, ARHGAP35, ASS1, AURKA, BATF, BNIP3, C11orf71, CAT, CDC45, CDK10, CEP57, CETP, CHST3, ECEL1, EPB41L1, EPHX2, EPRS1, INHBE, KHDRBS3, KIFBP, KNL1,
LAMB4, LRRC41, MSH6, MVB12B, NTRK2, PRCP, SH3BP5, SMYD3, SNCA, TOR1A
